Organism: Homo sapiens
Source: Harmonizome dataset CM4AI KOLF21J CRISPRi Gene Perturbation Atlas
Set type: gene perturbation
Association: gene-gene perturbation associations by differential expression of gene A following perturbation of gene B
Measurement: gene expression by RNA-seq

Increased expression (250):
HMGCLL1, MS4A12, OVOL1, LBP, DAO, KLHL6, ABCG5, EFHB, SIGLEC15, MTMR11, ABCB11, ABI3, HBZ, WAS, CFAP73, LPAR5, WEE2, KLHL34, ACOT12, GMCL2, GABRD, H2BC13, ZNF467, PON1, PCDHB8,
DGAT2L6, NDST4, PRSS41, LILRA6, GRHL3, CLEC12A, RXFP2, CTRC, ETV2, PI16, SPAM1, ADRB2, TNFSF15, SPDYE4, GSTM5, EDDM3B, CRX, C8orf74, YY2, WNT8B, TMEM200C, OIT3, TNFSF9, NMUR2, ZNF556,
GUCY2F, HAS1, FFAR4, SLC16A8, C6orf58, CYP4F12, ASPA, DIRAS2, GYPE, HCRTR2, TRPV6, RTP3, TPRN, THSD8, RD3, KIF5C, RAB36, REP15, GATA3, OR7D2, LTB, ACE2, BEST3, LGSN, RAX2,
BEND2, LOC122455342, TMEM225B, VXN, TAFA3, CBLIF, WASHC2C, ARSL, TMOD4, LINGO3, ST6GALNAC1, GDF6, RBM44, SBSN, LOC124906892, ERVMER34-1, SCARA5, NRN1, AKAP3, TBL1X, NTRK1, SLCO1B3, GJA3, GPR75, PTGFRN,
PCDHB10, EXOC3L1, EXOC3L4, PIWIL3, PRRT1, PDE1B, IL5, FAM171A2, C3orf80, TEX101, MAGEB6, TMEM212, MAPK11, PTPN20, HS3ST6, FOXP2, PRPH, KLK5, TMEM132D, KCNK9, NACA2, C8A, BTNL2, RORC, SERPIND1,
PRSS38, DNAJC22, IER5L, KIF4B, PRSS50, HTR1B, MAGEB17, CHI3L2, ZNF700, DEFB4A, TDRD10, C11orf16, NIPAL4, KDM8, HUS1B, RANBP3L, GABRR2, EMX2, CGB2, STAMBP, TEX19, CST5, KLHL7, SERPINA6, BTNL8,
RSPH10B, HHATL, SCML4, IL36R, SERTM1, MMP19, TAS2R46, USH2A, TTC36, PPP1R27, ACAN, A1CF, ETV3L, AHSG, C10orf105, ARSH, ITGA8, SEZ6L, GALP, GOLGA8H, IRX5, CCDC70, CCDC78, MGP, HPGDS,
TBC1D26, C5AR2, TMEM31, PAGE2B, TMPPE, SLC7A4, CLEC1A, LGALS12, FUT3, KCNA1, CYP2C19, TRPM1, DGAT2, CGA, EXOC6, TJAP1, JADE1, TXNL4A, LYPD1, SLC51A, ECM2, NPIPA6, SCARF1, CNBD2, CAPN15,
HAUS7, PCDH17, KHK, MOCS3, ST8SIA1, TACSTD2, SLC25A43, VASN, C1orf50, SYNJ2BP, LMO4, GAL, NUDT12, ZNF550, POFUT2, FYTTD1, ATG10, PPP2R2C, PQBP1, ZNF578, STXBP4, TPRG1, MYT1, MTMR14, NCAPG2,
NMT2, BRD8, CCNY, ZNF81, DLGAP5, SESTD1, CYP2R1, TRPC5, RHOJ, ERG, ENKD1, ITGB1BP1, NDUFS2, ZZEF1, RPL39L, TOP3B, GPHRB, RAPGEF5, ME3, GJC3, DPY19L2, ARMC6, ZDBF2, AP1S3, OTUD4

Decreased expression (107):
- CADM3 (cell adhesion molecule 3)
- TECTA (tectorin alpha)
- ZNF17 (zinc finger protein 17)
- SNCB (synuclein beta)
- MRPS11 (mitochondrial ribosomal protein S11)
- MICAL3 (microtubule associated monooxygenase, calponin and LIM domain containing 3)
- TCL1A (TCL1 family AKT coactivator A)
- TDRD1 (tudor domain containing 1)
- CCDC88B (coiled-coil and HOOK domain protein 88B)
- NIPSNAP3A (nipsnap homolog 3A)
- SLC15A1 (solute carrier family 15 member 1)
- MRPL14 (mitochondrial ribosomal protein L14)
- RSPH14 (radial spoke head 14 homolog)
- GALNS (galactosamine (N-acetyl)-6-sulfatase)
- CFAP91 (cilia and flagella associated protein 91)
- PRPF38A (pre-mRNA processing factor 38A)
- SNRPD2 (small nuclear ribonucleoprotein D2 polypeptide)
- SLC44A1 (solute carrier family 44 member 1)
- UBASH3B (ubiquitin associated and SH3 domain containing B)
- SMIM38 (small integral membrane protein 38)
- C11orf52 (chromosome 11 open reading frame 52)
- ZSCAN25 (zinc finger and SCAN domain containing 25)
- GLRA3 (glycine receptor alpha 3)
- PYDC1 (pyrin domain containing 1)
- UPK3A (uroplakin 3A)
- TMC2 (transmembrane channel like 2)
- TNFSF4 (TNF superfamily member 4)
- PHETA1 (PH domain containing endocytic trafficking adaptor 1)
- SLC26A7 (solute carrier family 26 member 7)
- CCDC9B (coiled-coil domain containing 9B)
- ZNF688 (zinc finger protein 688)
- CCNP (cyclin P)
- LTBP2 (latent transforming growth factor beta binding protein 2)
- OR1F1 (olfactory receptor family 1 subfamily F member 1)
- TRPA1 (transient receptor potential cation channel subfamily A member 1)
- FPR3 (formyl peptide receptor 3)
- SPRR2F (small proline rich protein 2F)
- MYBPHL (myosin binding protein H like)
- FAM167B (family with sequence similarity 167 member B)
- C1orf53 (chromosome 1 open reading frame 53)
- ZNF492 (zinc finger protein 492)
- CPLX1 (complexin 1)
- CPM (carboxypeptidase M)
- GSDMA (gasdermin A)
- CCDC183 (coiled-coil domain containing 183)
- CAMK2B (calcium/calmodulin dependent protein kinase II beta)
- DAPL1 (death associated protein like 1)
- TMIGD2 (transmembrane and immunoglobulin domain containing 2)
- CD86 (CD86 molecule)
- OR2F1 (olfactory receptor family 2 subfamily F member 1)
- FHL2 (four and a half LIM domains 2)
- AMDHD1 (amidohydrolase domain containing 1)
- FBXO32 (F-box protein 32)
- SLC25A34 (solute carrier family 25 member 34)
- C19orf18 (chromosome 19 open reading frame 18)
- GPR137C (G protein-coupled receptor 137C)
- TMEM170B (transmembrane protein 170B)
- FSD1L (fibronectin type III and SPRY domain containing 1 like)
- LRP10 (LDL receptor related protein 10)
- SNX11 (sorting nexin 11)
- PAPPA (pappalysin 1)
- EEF1E1 (eukaryotic translation elongation factor 1 epsilon 1)
- THOC6 (THO complex subunit 6)
- ZNF805 (zinc finger protein 805)
- ZNF701 (zinc finger protein 701)
- LAMTOR1 (late endosomal/lysosomal adaptor, MAPK and MTOR activator 1)
- NCOA2 (nuclear receptor coactivator 2)
- RPL13A (ribosomal protein L13a)
- PCID2 (PCI domain containing 2)
- DRAM1 (DNA damage regulated autophagy modulator 1)
- CDK2AP1 (cyclin dependent kinase 2 associated protein 1)
- SP8 (Sp8 transcription factor)
- ZNF48 (zinc finger protein 48)
- CAMTA2 (calmodulin binding transcription activator 2)
- ATP6V1F (ATPase H+ transporting V1 subunit F)
- RPS9 (ribosomal protein S9)
- PPP1R12B (protein phosphatase 1 regulatory subunit 12B)
- ALDH6A1 (aldehyde dehydrogenase 6 family member A1)
- RPN1 (ribophorin I)
- TMA16 (translation machinery associated 16 homolog)
- SESN2 (sestrin 2)
- LRRN1 (leucine rich repeat neuronal 1)
- C1orf226 (chromosome 1 open reading frame 226)
- MED14 (mediator complex subunit 14)
- ZNF324 (zinc finger protein 324)
- ERCC6L (ERCC excision repair 6 like DNA helicase)
- TRA2A (transformer 2 alpha homolog)
- ATE1 (arginyltransferase 1)
- RPL3 (ribosomal protein L3)
- MARCHF5 (membrane associated ring-CH-type finger 5)
- MPHOSPH9 (M-phase phosphoprotein 9)
- ZNF622 (zinc finger protein 622)
- DCAF10 (DDB1 and CUL4 associated factor 10)
- POPDC1 (popeye domain cAMP effector 1)
- TRDMT1 (tRNA aspartic acid methyltransferase 1)
- AKT1 (AKT serine/threonine kinase 1)
- PALLD (palladin, cytoskeletal associated protein)
- ZNF461 (zinc finger protein 461)
- METRN (meteorin, glial cell differentiation regulator)
- CRTC2 (CREB regulated transcription coactivator 2)
- RNASEH2B (ribonuclease H2 subunit B)
- EXOSC1 (exosome component 1)
- ACTA1 (actin alpha 1, skeletal muscle)
- RIN3 (Ras and Rab interactor 3)
- RNF34 (ring finger protein 34)
- ADO (2-aminoethanethiol dioxygenase)
- DNAAF3 (dynein axonemal assembly factor 3)

Set: MAFA
v-maf avian musculoaponeurotic fibrosarcoma oncogene homolog A. MAFA is a transcription factor that binds RIPE3b, a conserved enhancer element that regulates pancreatic beta cell-specific expression of the insulin gene (INS; MIM 176730) (Olbrot et al., 2002 [PubMed 12011435]).[supplied by OMIM, Mar 2008] (NCBI Entrez Gene Database, 389692)
